Gene set: STK-721917
Species: Homo sapiens
Database: Enrichr library LINCS L1000 Chem Pert Consensus Sigs
Set type: genes differentially expressed after treatment with a drug or compound
Resource: https://maayanlab.cloud/sigcom-lincs/#/Download

Up-regulated or higher (246):
A2M ABAT ACAA1 ACAT2 ADGRG1 ADI1 ADIRF AEBP1 AFF1 ALCAM ALDH5A1 ALDOA AMIGO2 ANXA6 APEH APOL1 ARFIP2 ARHGEF3 ARHGEF9 ARID4B ASB13 ASCL1 ASPN ASRGL1 ATMIN
BASP1 BCAS1 BGN BID BTG2 C1R C1S CBFB CCDC91 CCL5 CCNB2 CCNE2 CD200 CD302 CD93 CD99 CDH1 CEACAM5 CELSR2 CETN2 CFB CFDP1 CFH CHMP2B CHSY1
CLEC11A CLIC5 CLTB CLTC CMTM6 COBL COL10A1 CRIP1 CRYBG1 CXCL12 CYP3A5 DCN DEGS1 DHFR DHRS7 DHTKD1 DLD DLG5 DNAJB6 DNAJC12 DPYS DPYSL3 DSG2 EIF5A ENOPH1
EOGT EPCAM F12 FADS1 FADS2 FAM174B FBP1 FBXO21 FERMT1 FLT3 FXYD3 FZD1 GGCT GNPTAB GPR137B GREB1 GRIA2 GTPBP8 HBB HEPH HIGD2A HMGCS1 HNRNPAB HOXC6 HS2ST1
HSD17B11 HTATIP2 IFI27 IRS1 ISOC1 KAT2B KCNK10 KLK10 KLK11 KLK2 KLK3 KRT13 KRT19 KRT20 LAMP5 LGALS3BP LMNB1 LSM5 LTBP3 LXN MAGEA3 MAGEA6 MAN1A2 MAOB MAP4K4
MAPKAPK3 MARCKSL1 MAT2A METRN MGP MGST2 MMP11 MSLN MSMB MUC5B MXRA5 MYBL1 MYH10 NAAA NCAM1 NELL2 NINL NPEPL1 NPY1R NR2F2 NREP NT5E PALLD PBX3 PCGF2
PCYOX1 PDCD4 PDGFRA PDIA3 PDLIM2 PDZK1 PDZRN3 PGAP2 PHLDA2 PIK3C2B PITPNC1 PKP3 PLA2G4A PLAT PLPP1 PNMA8A PODXL PPM1H PRC1 PSIP1 PSMC3 PTDSS1 PTGER4 PTK6 PTPRN2
PUF60 RAB25 RAB29 RAB31 RAD51C RARRES2 RBM34 REEP1 RET RFX5 RGS1 RGS10 RGS5 RHOF RNF144A RNH1 RRM1 RUSC1 SCUBE2 SDC1 SERPINA1 SERPINB9 SERPINE2 SFRP4 SH3BGRL
SLC19A2 SLC1A1 SLC27A6 SLC39A6 SLC44A4 SLC4A1 SLC4A4 SORD SORL1 SOX17 SPAG4 SPARC SPON2 SPR SQLE STAR STEAP1 STIMATE TFF1 TFF3 TFPI TFRC TGM2 THBS2 TM9SF3
TMEM158 TMEM255A TMEM9B TMSB15A TNIP1 TP53BP1 TPI1 TRIM36 TSPAN4 TSPAN8 UBE2E1 UCP2 UGT2B28 UPK3B VCAN VNN1 VPS28 WWOX XPNPEP1 ZMAT3 ZNF185

Down-regulated or lower (246):
ACP6, ADAMTS5, ADH1B, ADIPOQ, ADORA2B, AGPAT2, AKR1C1, AKR1C2, AKR1C3, ALDH1A1, ALOX5, AMOTL2, ASNS, ASPH, ASS1, ATF3, AUTS2, B4GALT1, BACE2, BLNK, BTBD3, CALM3, CALR, CAPN3, CASP10,
CAV1, CBX6, CCL2, CCL20, CD52, CD69, CDC42EP3, CEBPB, CHI3L1, CHP1, CIDEA, CIDEC, CITED2, CLC, CLEC2B, CLMN, CNN3, COPB2, CPA3, CREG1, CTDSP2, CTSG, CX3CL1, CXCL13, CYB5A,
CYP1A1, CYP1B1, CYP2J2, CYP4B1, DAAM2, DAPK1, DDIT3, DDX42, DEPP1, DHDDS, DHRS9, DKK1, DLC1, DNAJA3, DNMT3A, DPM3, EFEMP1, EFHC2, EGR1, EHD2, EIF1AX, ELANE, ELL2, EMX2, ENPP2,
EPHX1, ERO1B, EXOC5, F13A1, F3, FABP7, FBN2, FCGR2B, FCGR2C, FGFR3, FKBP11, FOXG1, FOXJ3, FOXO1, FPR3, FST, FXYD1, GABRE, GABRP, GAL, GLS, GNA11, GNG11, GPM6B, GPNMB,
GPRC5B, GPX4, GRB7, GSDMB, GSR, HIPK3, HK2, HLF, HMOX1, HPSE, HSPA6, IDS, IER3, IFI44L, IFRD1, IL11, IL17RB, IMPA2, IPO13, IRS2, ITCH, JRKL, KCNMA1, KCTD5, KDM6A,
KLF2, KLF7, KLF9, KLHL2, KLHL26, KPNA6, KRT5, LIF, LIMA1, LMAN1, LMO4, LPAR1, LPAR6, LSP1, LYPD1, MAST3, MECOM, MEF2A, MEOX2, METTL5, MID1, MKNK1, MLC1, MMD, MMP13,
MMP2, MOXD1, MS4A3, MXI1, MYO1B, NADK, NCF4, NCK1, NFATC3, NFE2, NLRP2, NOTCH1, NUPR1, OGT, OSER1, PAN2, PARL, PCK1, PEG10, PHACTR1, PLAU, PLIN1, PLPP3, PMM2, POLR2I,
POPDC3, PPP1R15A, PPP4R3A, PRTN3, PSAT1, RAB13, RAB9A, RBP4, RCBTB2, REG1B, RELB, REXO2, RGCC, RGL1, RHOB, RNASE1, RNPS1, RRP12, S100A8, S100A9, S100B, SAMD4A, SCAND1, SCGB2A2, SDC3,
SDC4, SELENOP, SEMA3A, SERPINB2, SIK1, SIRT3, SMAD1, SMAD3, SNRPD2, SPRY2, SQSTM1, SSX1, STC2, TCF4, TCL1A, TCP11L1, TENT5A, TES, TFPI2, TGFBI, THBS4, TIMP3, TIPARP, TLR2, TMEM135,
TPSAB1, TPSB2, TRIB3, TRIM13, TSKU, TUBA4A, TWIST1, TXLNA, UBA6, UBE2M, UCHL1, UGCG, VPS37B, VPS72, VSIG4, VTCN1, YAP1, ZFP36L1, ZNF117, ZNF395, ZNF410
